Gene list: BRD-U37049823_-666_A375_6.0_h_10.0_um
Species: Homo sapiens
Database: Harmonizome dataset LINCS L1000 CMAP Signatures of Differentially Expressed Genes for Small Molecules
Set type: small molecule perturbation
Association: gene-small molecule associations by differential expression of gene following small molecule perturbation
Measurement: gene expression by L1000 assay

Increased expression (71):
INSIG1, PRSS21, H1-2, GADD45B, IGHM, EEF1A2, FOLR1, ADIRF, SFRP4, TMPRSS3, H2BC12L, PROM1, ATF4, CRABP2, H2BC5, CXCL10, PDZD2, ID1, PMM1, TNNC1, HSPA6, GPM6B, MT1F, DBI, AZGP1,
MZB1, SCGB1D2, H1-10, GAREM1, GSTA1, GSE1, PRELP, DNAJB1, ASPN, AARS1, H2BC21, FXYD6, RNASE1, SELENOW, IER5, SPRED2, EIF5A, CASP1, ATF3, VTCN1, VCAN, PEG10, DNAJB2, ASNS, NFIL3,
MT1E, CRABP1, HSPA1A, NOL3, CA2, EFNA1, 1060P11.3, XIST, ISYNA1, ASS1, NFKBIA, BAMBI, NUPR1, RARRES2, IGL, SLC75A1, MT1M, RGS2, CRYAB, CARS1, NDRG1

Decreased expression (66):
- ACP6 (acid phosphatase 6, lysophosphatidic)
- ACSL1 (acyl-CoA synthetase long chain family member 1)
- ADRB2 (adrenoceptor beta 2)
- AK4 (adenylate kinase 4)
- ALCAM (activated leukocyte cell adhesion molecule)
- AQP3 (aquaporin 3 (Gill blood group))
- ASPH (aspartate beta-hydroxylase)
- CALM1 (calmodulin 1)
- CAST (calpastatin)
- CCND1 (cyclin D1)
- CD99 (CD99 molecule (Xg blood group))
- CEMIP2 (cell migration inducing hyaluronidase 2)
- CPVL (carboxypeptidase vitellogenic like)
- CSGALNACT1 (chondroitin sulfate N-acetylgalactosaminyltransferase 1)
- CSRP2 (cysteine and glycine rich protein 2)
- CST1 (cystatin SN)
- CTSB (cathepsin B)
- CTSH (cathepsin H)
- DCBLD2 (discoidin, CUB and LCCL domain containing 2)
- DDX3Y (DEAD-box helicase 3 Y-linked)
- DEGS1 (delta 4-desaturase, sphingolipid 1)
- DKK1 (dickkopf Wnt signaling pathway inhibitor 1)
- EGR3 (early growth response 3)
- EIF1AY (eukaryotic translation initiation factor 1A Y-linked)
- EPHA2 (EPH receptor A2)
- FGF13 (fibroblast growth factor 13)
- FOSL1 (FOS like 1, AP-1 transcription factor subunit)
- GAS2L1 (growth arrest specific 2 like 1)
- GPRC5A (G protein-coupled receptor class C group 5 member A)
- IER3 (immediate early response 3)
- IL6ST (interleukin 6 cytokine family signal transducer)
- JAG1 (jagged canonical Notch ligand 1)
- KDM5D (lysine demethylase 5D)
- LAMC1 (laminin subunit gamma 1)
- LEF1 (lymphoid enhancer binding factor 1)
- LGALS8 (galectin 8)
- MARCKS (myristoylated alanine rich protein kinase C substrate)
- MCOLN1 (mucolipin TRP cation channel 1)
- MGST2 (microsomal glutathione S-transferase 2)
- MIR22HG (MIR22 host gene)
- NPY (neuropeptide Y)
- PDLIM5 (PDZ and LIM domain 5)
- PHLDA2 (pleckstrin homology like domain family A member 2)
- PLXNC1 (plexin C1)
- PRSS23 (serine protease 23)
- PTX3 (pentraxin 3)
- RDH11 (retinol dehydrogenase 11)
- RGS4 (regulator of G protein signaling 4)
- RPS11 (ribosomal protein S11)
- RPS4Y1 (ribosomal protein S4 Y-linked 1)
- RRM2 (ribonucleotide reductase regulatory subunit M2)
- S100A2 (S100 calcium binding protein A2)
- SLC20A1 (solute carrier family 20 member 1)
- SLC37A4 (solute carrier family 37 member 4)
- SORD (sorbitol dehydrogenase)
- SORL1 (sortilin related receptor 1)
- SPOCK1 (SPARC (osteonectin), cwcv and kazal like domains proteoglycan 1)
- TACC1 (transforming acidic coiled-coil containing protein 1)
- TACSTD2 (tumor associated calcium signal transducer 2)
- TCN1 (transcobalamin 1)
- TCTA (T cell leukemia translocation altered)
- TGFBR2 (transforming growth factor beta receptor 2)
- TLR4 (toll like receptor 4)
- TNFRSF10B (TNF receptor superfamily member 10b)
- TXNRD1 (thioredoxin reductase 1)
- UCHL1 (ubiquitin C-terminal hydrolase L1)
